Silenced gene: EMC3
Species: Homo sapiens
Database: CM4AI KOLF21J CRISPRi Gene Perturbation Atlas, Harmonizome

Up-regulated genes (242):
OTP, FAM186B, BTG4, KLK5, DCLK3, PKD2L1, GSTT4, DAGLB, SPDYE4, DNM1L, CEP295NL, ABRA, LYNX1, ERMARD, DMP1, CD79A, VWA7, LEPROTL1, NACA2, PPCS, SELPLG, ARHGAP20, OPA3, SYCP2, TDRP,
CELF3, PLEKHA1, ASB8, PNMA5, TNFSF13, MYL7, CFAP418, SIM1, GOLGA8M, FGF16, SLC26A1, COX8C, MSANTD1, ZC3H11D, LRRIQ4, AKAP14, LSP1, PCDHGA12, FZD2, ARB2A, FNDC1, FAXDC2, C18orf63, DLL4, OCSTAMP,
TYSND1, MYL4, RGPD5, SIAH3, ALOX15B, ISLR2, STIMATE, MYNN, EFR3B, C1orf87, LRRN4, TSG101, TMPRSS6, OR56A4, KDM1B, SLC6A2, MPIG6B, TIMD4, CCR9, FGF9, TENT5D, CCDC87, COX14, BOLA2, ATP1A4,
USP26, SHROOM3, ZNF575, ADGRF5, MRC1, UCP3, MPP4, TBC1D16, XCL2, STC1, IL4I1, SPDYC, AOC3, LGMN, TAS2R5, PADI6, RGS16, CLNK, CRX, PLA2G2C, LY6G5C, MTRFR, GJB4, PENK, CSF2,
ADAD2, PIH1D1, CNTN5, NUTF2, MDFIC2, PSTPIP1, ADAMTSL2, FGF8, OR2AJ1, RBP5, ABCA9, SPINK14, ANXA8, LMOD3, LOC112694756, PSMA1, NXPH4, ADRM1, CHMP1B, CIMIP6, TMC5, ETV3L, SAMD4A, AGXT2, HAO2,
GDNF, GTSF1, TEX12, AKR7A3, SCRT2, NKAP, MAPK11, CYP4B1, PNLDC1, SLC22A16, HLA-DOB, GPRC5A, LRFN5, BASP1, MAP3K7CL, DMRT1, IRF4, KLHL14, RPA4, CRYBA4, OPRL1, HELQ, ZNF492, GSDMA, ADIRF,
PAX2, BIRC7, GCSAM, CISH, BUB3, C2CD4D, TRPC5OS, QNG1, ADRB3, VAX2, CLDN2, TSGA13, ERICH6, CLN3, NDRG1, DUXB, ETNPPL, NICOL1, RPUSD3, KLHL1, PTGFR, OPRM1, CPA2, PCDH8, SLC22A1,
OR52K1, EPHA4, CMTM5, TMOD4, HEBP1, MIA, TRPV3, ZBTB42, TATDN1, APH1A, PF4V1, TAF9, TLR1, HRH4, CTXND1, C6orf118, CATSPER3, TTC22, RNF222, CFAP65, GPAT2, ASCL5, PFDN5, PROP1, FGF17,
TMEM265, BCAS1, ADAM20, FAM161B, GSTO2, CELF6, DNAH8, DGAT2L6, GATA4, PLA2G5, GMCL2, SLC30A2, TNFRSF10D, PGA5, COL2A1, C11orf91, CARD18, FNDC9, RIIAD1, COLEC10, PPM1M, IL12A, ZNF534, DND1, FAM187B,
FAM177B, ISL2, LOC124902436, TLR7, TMPRSS11E, LEFTY1, PGA3, RAMACL, THBD, C10orf53, TSHZ1, ACAD10, ORM2, ACTR10, ERFL, ERVK3-1, MTMR7
